Organism: Mus musculus
Source: Enrichr library RNAseq Automatic GEO Signatures Mouse
Set type: genes differentially expressed between conditions of a GEO RNA-seq study

Up-regulated or higher (250):
RP23-145I16.3, Adss1, Fuca1, Sh3bp2, Impa2, Prune2, Gpr137b, Cd177, Soat1, Cela1, Cndp2, Clta, Bhlhe40, Ppm1h, P2ry14, Gm12168, Cib2, Bcl2a1a, H3c2, Cd68, Cd14, Parvg, Wdr91, Oas1a, Npffr2,
Adgre1, Stxbp2, Plcb2, H2-DMb1, Ltc4s, Spg21, Samsn1, Rgs1, Msrb1, Ptgs1, S100a1, Stra6l, Unc119, Snx7, Aldoc, Hook1, Trpv6, Btnl6, Tmem273, Gdf15, Fcer1g, Gcnt1, Cd9, Card11, Siglec1,
Nucb2, Cd300lf, Sgk1, Tmem14c, Cox5b, Lyz2, Cxcl2, H2ac22, Pex11a, Gnptab, Nek6, Ucp3, Mpeg1, Gadd45g, Laptm5, Lrp12, Hmgb3, Cxcr1, Ccn3, Alkal1, Itih4, Lgals3, Ccl3, Csf2rb, Rab20,
Piwil2, Oas1g, Ear-ps5, Trem2, Sel1l3, Best1, Bcl2l15, Pirb, Atp6v0d2, Havcr2, Clmb, Itgax, Hal, Ctsk, Rprm, Eno1, Aifm3, Pgm2, Ear2, Ctss, Csf2rb2, Slc31a2, Tmem106a, Wfdc17, Mia2,
Rab32, Renbp, Lrg1, Rufy4, Plek, Abhd12, Ogfrl1, Lrp8, Gm7340, Uap1l1, Rbm3, Naip2, Cyb561a3, Ear1, Tnfrsf23, Bhlhe41, Cstb, Slc7a8, Tyrobp, Ros1, Hk2, Ubxn1, Sowahc, Tmem164, Nmnat3,
Hc, Cerkl, Gsap, Adcy7, Zfp385b, Sowahb, Golm1, Slc39a11, Cd274, Ccr1, Hvcn1, Cideb, Siglecf, Fam167b, Shtn1, H2-D1, Mcoln3, Mlph, Arg2, Camk1, Sprr2a2, Basp1, Nuf2, Gm7291, Csf2ra,
Ly75, Gm29094, Dpep2, Pals2, Ppp1r3b, Igsf8, Tlr7, Stard5, Snx24, Rnf149, Lilrb4b, Ap5s1, Ear-ps2, Fut4, Amdhd2, Gusb, I830077J02Rik, Exoc3l2, Gm10182, Ccl6, P2ry2, Gtf2f2, H1f3, Tifa, Tmem268,
Gm15931, Dusp5, Hmox1, Atp6v0a4, Mcemp1, Pygl, Syce2, Gas2l3, Slc9a4, Trim29, Klhdc4, Pld3, Atp6v0e, Rnh1, Gpr55, Tnfsf13, Gm10156, H2-K1, Serpine1, Prdx5, Bcl2a1d, Galc, Sec11c, Ighv8-5, Rims3,
H2ac4, Socs3, P2ry13, Lair1, Ccdc125, Malt1, Ces2c, Me1, Cyp4v3, Gramd4, Kynu, Nlrc4, Plk3, Hpgds, Slc5a1, Naip6, Chi3l1, Fcgr4, Hmga1, Tspan11, Bcl2a1b, Lipf, Atp6v0a1, Lilrb4a, Cutc,
Maff, Eif4a-ps4, Gatm, Gm4617, Zfp991, Lgals3bp, Pex14, Kif15, Clec5a, B3gnt7, Myh13, Galns, Radx, Prmt8, Cyba, Cd22, Trf, Hkdc1, Sat1, Gsdme, Slc37a2, Cd200r4, Man2a2, Sirpb1c, Capg

Down-regulated or lower (249):
Abca8a, Abi3bp, Ace, Ackr2, Actc1, Acvrl1, Adcy8, Adgre5, Adgrg6, Aff3, Agtr1a, Akap12, Alas2, Aldh1a1, Ankrd33b, Ankrd50, Antxr1, Apln, Aqp1, Ar, Arap3, Arhgap40, Arhgef10, Arhgef15, Arsj,
Art3, Atp1a2, Bbof1, BC034090, Bche, Bcl6b, Bmp6, Bmpr2, Caskin2, Casz1, Cav1, Cavin2, Ccdc85a, Ccm2l, Cdc42ep1, Cdh5, Cdr2, Cep126, Cep85l, Ces1g, Cfap44, Cfap58, Chrm2, Ckm, Cldn5,
Clstn2, Cnksr2, Cnn1, Col13a1, Colgalt2, Crispld2, Cyp4b1, Cyyr1, Dach1, Dchs1, Ddr2, Dll4, Dnah11, Dnah12, Dnah6, Dnali1, Ednrb, Efemp1, Efnb2, Eng, Enho, Enpp2, Epb41l3, Erg, Fat3,
Fat4, Fgd5, Fgfr4, Fhad1, Fhl1, Flt1, Flt4, Fmo3, Foxf1, Fxyd1, Galnt15, Gata2, Gfra1, Gja5, Gjc1, Glb1l2, Glb1l3, Glp1r, Gnao1, Gng11, Gpm6a, Gria1, Gsn, Gsta3, Gucy1a1,
Gucy1b1, Hba-a2, Hbb-bs, Hbb-bt, Hecw2, Hpgd, Hs6st2, Hspa12b, Hyal1, Hyal2, Icam2, Igf1r, Igfbp6, Il17rd, Impdh1, Jcad, Kank4, Kdr, Kif27, Kit, Kitl, Klf7, Lats2, Ldb2, Lipg,
Lrat, Lrrc23, Lrrc32, Lrrn3, Ltbp4, Lyve1, Mapt, Mcc, Meis1, Mpdz, Myl4, Myl7, Myoz2, Myzap, Ncald, Ndrg2, Nes, Notch4, Nptx1, Pakap, Pcdh1, Pcdhac2, Pcolce2, Pde3a, Pde9a,
Pdzd2, Pecam1, Penk, Phactr1, Pid1, Piezo2, Pir, Pitpnc1, Pknox2, Plat, Plcb4, Plce1, Plod2, Pnma8b, Ppp1r16b, Prelp, Prex2, Prickle1, Prkce, Prkg1, Prkg2, Prx, Ptprb, Pxdn, Pmp22,
Ramp2, Rapgef4, Rarb, Rasgrf2, Rasgrp2, Rasip1, Raver2, Reck, Rgs3, Rp1, Rtkn2, Runx1t1, Samd4, Satb1, Scgb3a2, Scn3b, Scn7a, Scube2, Sema3f, Sema3g, Sema5a, Sema6a, Septin4, Sh3pxd2a, Sh3tc2,
Shank3, Slc16a9, Slc43a3, Slc4a1, Slc7a10, Smad6, Snca, Sox13, Sox18, Spta1, Stab1, Stard13, Stk33, Stxbp6, Sult1d1, Synm, Tal1, Tbx2, Tbx3, Tcf7, Tek, Tgfbr3, Thsd1, Tie1, Tmcc2,
Tmem100, Tmem204, Tmod2, Tmtc2, Tnfrsf19, Tnfsf10, Tnni3, Tns2, Tnxb, Tppp, Trib2, Tril, Tspan13, Tspan7, Ttc21a, Ttc28, Ushbp1, Vcl, Vsnl1, Wnt2, Zcchc24, Zeb1, Zfp366, Zfp641

Set: Large Kras G12D Adenocarcinoma GSE43028 1
Study: GSE43028
